Organism: Homo sapiens
Source: Enrichr library LINCS L1000 Chem Pert Consensus Sigs
Set type: genes differentially expressed after treatment with a drug or compound
Resource: https://maayanlab.cloud/sigcom-lincs/#/Download

Up-regulated or higher (244):
ACBD3, ADO, ADORA2B, AEN, AGT, AIF1, AKAP8, AKAP8L, AKIRIN1, ANKRD46, ANOS1, AOC1, APLP2, APOC2, AREG, ARHGEF3, ARPP19, ASCL1, ASPN, ATP6AP1, B4GALT5, BAG4, BAG5, BCL10, BCL2L1,
BEX4, BHLHE40, BMP2, CCDC6, CCL8, CCND1, CCNG1, CD1E, CD74, CD93, CDC25A, CDC42, CDC42EP3, CDC42EP4, CDCA4, CDKN1A, CEBPD, CEBPG, CHERP, CLIC5, CLP1, COASY, CORO1C, CPB1, CPE,
CRK, CSDE1, CXADR, CXCL10, CYP4B1, DAXX, DCAF10, DCBLD2, DDB2, DEFA4, DHCR24, DNAAF5, DNTTIP2, DPYSL3, DUSP7, DYRK2, EEF1A2, EGR2, EHF, EIF2S1, EIF2S3, EIF3I, EIF4G1, ELF4, EMC3,
ENO2, ESR1, ETS2, F3, FASTKD5, FBXL12, FGFR3, FJX1, FKBP10, FLNA, FOLR1, FOSL1, FPR3, FUCA1, GEMIN4, GGT1, GPC4, GREB1, GSDME, GSPT2, GSTM3, GSTT1, GTF2B, GUCY1A1, HBEGF,
HLA-DQA1, ID1, IDO1, IER5, IL6ST, IRAK1, ISG20L2, JAG1, KCNH2, KCNQ1, KCTD12, KLF10, KLF13, KLK11, LAMC2, LAMP3, LAPTM4B, LAPTM5, LGALS3BP, LIF, LY86, LZTS3, MAD2L1BP, MARCKS, MECOM,
MICAL2, MIEF1, MMP10, MOAP1, MSLN, MSMB, MXRA5, MYC, MYRF, NACC2, NCOA4, NFKBIA, NIP7, NOAZFP, NOP16, NUP62, NXT1, PABPC4, PAK1IP1, PALLD, PDK4, PER2, PGC, PLAT, PLEKHF2,
PNMA1, PODXL, POLR1C, PPRC1, PRNP, PRR7, PSTPIP2, RAD23A, RAP2C, RBM15, RBP1, RDH14, REG1A, RELA, RFK, RGCC, RIPK2, RNASE1, RNF128, RNF4, RNF6, RPIA, RPL36, RRP8, RRS1,
SACS, SCG2, SCGB2A1, SCRIB, SDC2, SEC14L2, SESN1, SLC25A32, SLC30A1, SLC39A4, SLC44A4, SMG8, SMIM7, SNAI2, SOX9, SPON1, SPRED2, SPRY2, SS18L2, SST, SUV39H1, TFF1, TFF3, TFPI2, TGFA,
THAP1, THAP12, THBS1, TICAM1, TIGAR, TIMM22, TIMM9, TIPARP, TM4SF1, TM9SF3, TMEM11, TMEM115, TMEM158, TMEM9B, TNFRSF12A, TOMM20, TOR4A, TRIAP1, UBE2Q1, UNC119B, UTP14A, UTP3, VGLL4, WDR3, WDR43,
WEE1, WSB2, WT1, YRDC, YTHDF1, YTHDF2, ZBED4, ZBTB18, ZFP36L2, ZFR, ZMAT3, ZNF12, ZNF134, ZNF211, ZNF22, ZNF264, ZNF468, ZNF512B, ZNF551

Down-regulated or lower (244):
HSPBAP1, SLIT2, HSPA2, CASD1, EFHD1, NDE1, OIP5, PXDN, MELK, SPC25, PKIA, GLRX, SPON2, RYR1, SCGB2A2, APOBEC3B, PMM2, TLE4, TP53BP1, NDC80, AMIGO2, VAMP1, LACTB2, HMGN3, HMGCR,
HOXC10, FOCAD, UAP1, CDKN3, MTUS1, IRS2, OGA, AUH, CDK19, CEACAM5, HBP1, WASHC4, MSRB1, HSPA6, C2CD5, ADK, UBE2C, IGF1R, CDC25B, CD55, RUBCNL, UGDH, HOXB7, CCNB2, RGS13,
HSPA1A, COL5A2, PNISR, UBE2B, HMOX1, RAD51AP1, ZMYND8, SYNE1, FKBP11, TCF7L1, PARN, KLF2, TBL1X, BRCA1, SLC2A10, PTBP2, ATP10D, EZH2, WNT5A, HOXC6, MNAT1, CD69, CDC20, AKR1B10, WSB1,
ITM2A, JCHAIN, NF1, ATP1B1, FZD2, NMI, KDELR3, KLHDC2, COMMD3, JUN, RBPMS, PSRC1, NNMT, KIF14, GOLGA8A, DNAJB1, ADA, CNTRL, PLK1, TCF4, STMN1, DMXL2, AKR1C1, KIF23, KLHL9,
CCNG2, RGS2, NCAPG, KMO, ISG20, APOD, CBR3, MAGEA12, RRM2, DUSP1, BAZ2B, ECD, AKR1C2, EFEMP1, PHIP, KRT1, ZNF638, TFPI, CENPF, LYPD3, CAV2, DUSP5, HMGCS1, GULP1, PFKFB3,
ASPM, IMPA2, SQSTM1, RGS1, POLE2, PCLAF, USO1, KDM3A, FRY, SLC38A1, MARF1, FOXO4, TOP2A, OGT, GTPBP8, IKBKE, JMJD6, SERPINB9, AURKB, RABEP2, TAX1BP1, KRT15, TRMT2B, BRD8, SLC12A2,
CEACAM6, PBXIP1, CD200, ICAM2, SCGB1D2, INTS3, RASA1, DDX10, S100A7, HSPA8, ADGRG2, DMD, NEK7, CLN3, WIPI1, PCSK5, NOTCH2NLA, FANCL, IGFBP5, STX7, CENPU, ATP9A, CKS2, CD79A, PLAAT3,
HIBCH, PSMD11, TTK, AOPEP, TGIF1, KIF20A, LXN, PTPN13, TIA1, SYNM, PTTG1, UGP2, ADGRG6, HMGB2, HPGD, DDIT3, GSTA4, PPWD1, RSRP1, CAPN3, STAT6, KIF4A, SPAG5, POU2AF1, IFRD1,
BLNK, CEP55, ENAH, HERPUD1, SLC35A1, NAGK, OAS1, DMTF1, ZDHHC17, TPP2, RHOB, PRODH, GLA, CENPE, ACTA1, CYB5R2, GRAMD1B, DNAJB2, MAT2B, ARHGAP32, MAGEA3, NCOA2, GTF2E2, ZHX2, BTG1,
HSPH1, ZWILCH, ZC2HC1A, CBLB, COBLL1, TTC17, RAB29, PDE8A, S100P, MZB1, DLGAP5, CFD, HMGB1, CDCA3, KIF11, AUTS2, HMMR, HAL, ITSN2

Set: BML-259
